Set: CRCGN015_MCF10A.WT.HP_24H:I14
Species: Homo sapiens
Database: Harmonizome dataset Carcinogenome Chemical Perturbation Carcinogenicity Signatures
Description: toluene diisocyanate 33.93 um perturbation at 24 h in MCF10A.WT.HP (Carcinogenome)
Set type: small molecule perturbation
Association: gene-small molecule perturbation associations by differential expression of gene following small molecule perturbation
Measurement: gene expression by L1000 assay

Increased expression (23):
ADO, AGR2, KIF5C, DYRK3, PRKAG1, RAB31, CCDC6, MEPCE, TSPAN8, NRBF2, NBPF3, ZNF189, EXD2, CCL2, EXOC1, DOLK, DET1, EVL, TNFAIP3, CCT4, SLC22A4, NFIL3, KARS1

Decreased expression (18):
POLR2I, CCDC86, DCK, JMJD6, CD44, KIF14, VAT1, PGAM4, MXRA7, PPP1R1A, NCAPD2, IPO13, TCL1A, PRPSAP1, VPREB3, AHDC1, CCL14, CENPX
